Organism: Homo sapiens
Source: Harmonizome dataset LINCS L1000 CMAP CRISPR Knockout Consensus Signatures
Set type: gene perturbation
Association: gene-gene associations by differential expression of gene A following perturbation of gene B
Measurement: gene expression by L1000 assay

Increased expression (250):
FIS1 LRRC17 EFNB2 AKR1C2 NUDT9 TIMM22 HTRA1 RNASE1 GNAS CLEC3B SPRED2 IFI27 CLU MXRA7 HOPX PTN ADH1B GSDME LPAR1 COG7 JAG1 RGL1 SRPX ANXA5 AKR1C1
UCHL1 GNG11 LGALS1 ARHGAP29 ADIRF C1orf54 GPX3 DNASE1L3 FEZ2 DPYSL2 TM4SF1 ICAM2 COL4A5 NFATC3 AGR2 WWTR1 PCOLCE2 ACSL3 GPX1 MAGED1 DEFB1 KLF2 NOTCH2NLA IFI44L EMP3
CP CTSK PON2 FN1 SPINK2 GPM6B GUCY1A1 RGS2 ARPC1A LYPLA1 TIMM8B TMEM100 GGH GPNMB SEMA3C TOX3 PTGER4 CES1 AREG NFIB PEG10 FRZB ISLR SGCE LRIG1
PJA1 PENK GEM LAMC1 CYP1B1 ZBTB20 LDLRAD4 SPARCL1 ASAP2 INTS6 TARP FXYD6 STAB1 FABP4 ADGRL4 WASL BDH2 AUTS2 CAV1 FABP5 SLC26A2 RPS27L PFN2 STEAP1 GADD45A
OAT COL14A1 ADAM9 LGALS3 AP3S1 RGS1 CXCL13 TJP2 NPY DSG2 MT1E CCL5 SQLE ADK ITGAV NPIPB3 ID4 CYP4B1 CDO1 OGN ASPN C14orf132 ADH1C FGG MAF
LDB2 DPT TEX30 IER5 SCGB2A2 IFT88 PNMA1 PBX3 MIR22HG CTSG PCDH17 IFI6 POLR2D ZNHIT1 BMI1 AKR1B10 DEPP1 ADGRA3 IL1R1 SIX1 ID3 S100A6 EDN1 SPART HSD17B12
EML1 FXYD1 LMNA SNX7 DAD1 KCNE4 FAM3C ANK2 LANCL1 YTHDF1 SEMA6A LMO3 PDGFRL PDGFD THBS1 EFHD1 GOLGA8H CROT FAM107A DKK1 MSANTD2 HMGCS1 RPS5 CLIC2 CEBPA
PDGFRA GALNT1 CDKN1B FKBP11 PSMD10 ENC1 DNAAF5 ROBO1 STT3A COMP DLG5 ELN HMBOX1 LAPTM4B KCTD12 ZNF410 RPA3 STK26 TENT5A ECM2 PSMF1 SPAG16 CLDN5 KLK5 BCHE
PALMD PIR RDX CYP3A4 COL21A1 SYBU SMAD3 HNMT SERPINE1 PIGG PRELP PDGFA ACTA2 NCALD NPY1R GZMA SPRY2 HAUS3 FGL1 ARPC1B PIK3R1 PITPNB APOC2 PER2 NUTF2
NSL1 MSMO1 SLC38A6 ADH5 COA3 ANXA4 TIPRL POP7 ZNF512B AFF1 UAP1 SLC4A7 TRPS1 SMAD7 LST1 ITGBL1 CSF2RB PAK1IP1 QDPR TIMP3 EGR2 HMGB3 ENPP1 SIDT2 ZCCHC24

Decreased expression (250):
HS2ST1, BMP4, TPD52L1, TFF1, SCNN1A, ADM, NMU, TCN1, PITX1, CA12, TMEM176B, CD55, CEMIP, PDZK1IP1, HOXC6, SLC6A8, FBXO11, VSNL1, EEF1A2, KLK10, MYRF, MAP7, CA2, CALB1, PCP4,
HERPUD1, TXLNA, PRAME, DSG3, OPHN1, PCSK1, SERPINB1, DUOX2, NELL2, TMEM158, LEF1, SCD5, GUCY2C, CHGB, TCTN2, SSBP3, L1CAM, CDKN2C, S100A12, CXCL1, GNPTAB, ERP29, TRH, CRABP2, P3H2,
TLK2, RETREG1, HOXB7, CEACAM5, SERPINB4, ADCY1, TMPRSS2, HOXB6, MMP12, KLK11, SPRR3, SPINK4, NTS, KRT13, GAB2, ERBB3, LY6D, GABRE, BMP7, MAP3K5, NEFM, PDZK1, PKM, NHERF1, CNPY3,
ARG2, CST1, CALB2, HK2, GRIA2, LGALS13, SLC39A8, SERPINB5, H1-10, PLIN2, IMPA2, SERPINB9, MUC2, OSBPL10, LMNB1, FAF1, TMEM176A, FKBP4, CNN2, TLN1, CLCA4, MAN1A1, S100A7, GBP2, ZHX2,
SLC38A1, DRAM1, IGFBP5, HSPB1, H2AC25, CD14, TFRC, CTSZ, KIF20A, RUBCNL, LUM, H1-0, CAMK2N1, ARNT2, CYP26A1, WNT4, MID1IP1, SEZ6L2, IGFBP4, MAL, PFKFB3, COL15A1, SLC2A3, AOPEP, SNAP25,
GREM1, EIF3M, SLC12A8, ROR2, RHCG, NT5DC2, DNAJC6, HSD11B2, DDR2, RAD23B, ENO2, CASP10, MUC4, TMPRSS11D, DSC2, TLE5, VLDLR, CIAO3, TESC, LGALS4, FUT1, PRDX2, KLK13, IVNS1ABP, NDRG1,
ETFB, TNFSF10, SRD5A1, PRUNE2, RBM34, ISG20, FABP6, CA11, SPRR1B, INSR, MKI67, SNX10, ADGRL1, RNF128, FOXE1, ASS1, GRB14, CST4, WASF1, YWHAE, PIM1, CXCL3, CXCL8, TOMM20, RAB11FIP1,
NFE2L3, BTF3P11, SINHCAF, SERPINB3, SLC4A1, CYTIP, GALNT12, RGS10, MSLN, RPL36AL, ATN1, SYT1, STMN2, CAND1, KLK6, CES3, SOCS1, IL15RA, HOMER2, STXBP2, TPI1, STMN4, TGFA, NUCKS1, EPB41L1,
STX3, AIM2, PTPRG, SHC1, SPRR1A, ORC1, POU4F1, PCCB, C3orf52, HIGD2A, RPS6KA1, ZNF107, DCTN4, SHMT2, BTG1, VNN1, PRKCSH, SNX13, ADGRE5, TMPRSS11E, RIMS3, ECI1, CDT1, SERP1, WFDC1,
CDC20, IL24, RTN2, FADS3, AMMECR1, ARID1A, SLC2A5, ANKS1B, SPRR2B, SLC2A1, MVP, TMEM183A, MCTP2, EEIG1, LXN, RGCC, RTCA, CD1E, ACSM3, SLC1A5, APOBEC3A, PHB2, SLCO4A1, TYRO3, PLP1

Gene set: CD47
CD47 molecule. This gene encodes a membrane protein, which is involved in the increase in intracellular calcium concentration that occurs upon cell adhesion to extracellular matrix. The encoded protein is also a receptor for the C-terminal cell binding domain of thrombospondin, and it may play a role in membrane transport and signal transduction. This gene has broad tissue distribution, and is reduced in expression on Rh erythrocytes. Alternatively spliced transcript variants have been found for this gene. [provided by RefSeq, Jul 2010] (NCBI Entrez Gene Database, 961)
Link: https://ncbi.nlm.nih.gov/gene/961
